Organism: Homo sapiens
Source: Enrichr library RummaGEO DrugPerturbations 2025
Set type: genes differentially expressed after treatment with a drug or compound
Resource: https://rummageo.com/

Up-regulated or higher (1125):
AAK1, ABCA1, ABHD10, ABI2, ABI3, ABLIM1, ABR, ABRACL, ABTB2, ABTB3, ACAA2, ACAD8, ACD, ACOX2, ACP6, ACSL1, ACSL5, ACTG1, ADA, ADA2, ADAM22, ADAMTS1, ADAR, ADAT1, ADGRA3,
ADGRE5, ADGRG5, ADGRL3, ADNP2, ADPGK, ADSL, ADSS2, AFF2, AGMAT, AIF1, AIMP2, AKAP13, AKNA, ALCAM, ALDH18A1, ALDH3A2, ALG12, ALG3, ALOX15, ALOX5AP, ALS2, ANAPC5, ANK2, ANKLE1, ANKRD10,
ANKRD27, ANKRD35, ANKRD44, ANP32A, ANPEP, ANXA5, ANXA6, AOAH, AP1G2, AP1M1, APBB1IP, APEX1, APLN, APLP2, APMAP, APOC2, APP, AREG, ARGLU1, ARHGAP15, ARHGAP25, ARHGAP26, ARHGAP27, ARHGAP9, ARHGDIB,
ARHGEF6, ARHGEF7, ARHGEF9, ARID4A, ARK2N, ARMCX5, ARMH1, ARMH3, ARPC2, ARRB1, ARRB2, ARRDC1, ASB2, ASIC1, ASS1, ATF3, ATF5, ATP11A, ATP2C1, ATP5F1A, ATP8A1, ATP8B4, ATXN1, ATXN10, AVEN,
BAK1, BANK1, BASP1, BBS2, BBX, BCL11A, BCL2, BCL2A1, BCS1L, BDH1, BDH2, BEND6, BEX2, BHLHE41, BIN2, BMF, BMP4, BMP8A, BPI, BRI3BP, BTBD7, BTN3A2, BUD13, C12orf75, C19orf38,
C1orf21, C3orf38, CACHD1, CACNA2D1, CACNA2D4, CACUL1, CALR, CAPZB, CARD16, CARD19, CARD8, CARS2, CASD1, CASP1, CASP4, CASP7, CATSPER2, CCDC167, CCDC18, CCDC73, CCDC93, CCL3L1, CCNA1, CCZ1B, CD244,
CD300LF, CD302, CD33, CD4, CD44, CD48, CD79B, CD82, CD86, CDC20, CDC42EP3, CDCA7, CDCA7L, CDIP1, CDK14, CDK20, CDK2AP2, CDKN2A, CDKN2B, CEACAM21, CEBPG, CEL, CELF2, CENATAC, CENPM,
CENPS-CORT, CERK, CFAP119, CFAP44, CFDP1, CHAC1, CHKA, CHMP1B, CHST11, CHST4, CHSY1, CHTF8, CIDEB, CINP, CLCF1, CLEC5A, CLIP2, CLN6, CLNS1A, CLTCL1, CLYBL, CMSS1, CMTM3, CMTM7, CNPY3,
CNRIP1, CNTLN, COLQ, COMMD1, COMMD6, COPS7A, COPS7B, CORO1A, CORO2A, COTL1, COX15, CPA6, CPE, CPNE2, CPNE8, CPO, CPT1A, CPT1B, CRACDL, CRLF1, CRYBG1, CSF2RA, CSF2RB, CSF3R, CSGALNACT2,
CSRP1, CST7, CTBP2, CTCF, CTSA, CTSG, CTSW, CUL4A, CUTC, CX3CR1, CXCR2, CXCR3, CXorf38, CYB561D1, CYB5B, CYLD, CYP1B1, CYSLTR1, CYTH4, DACH1, DAGLB, DBR1, DCAF11, DCLK2, DCPS,
DCTPP1, DCUN1D2, DDAH1, DDOST, DDTL, DDX19B, DEMA1, DENND10, DENND3, DENND5B, DEPDC5, DERA, DERL3, DGLUCY, DHRS7, DHX35, DHX40, DIAPH2, DIPK2A, DIS3L, DISC1, DNAH1, DNAH11, DNAH17, DNAJB11,
DNAJB5, DNAJC15, DNAJC3, DNTTIP1, DOCK2, DOCK3, DOCK5, DOK3, DOP1B, DPEP2, DPP3, DPYD, DST, DUSP2, DUSP4, DUSP6, DYM, DYNLL2, DYRK4, DZIP1, EBF3, ECH1, EDEM1, EEF1AKMT1, EFNB2,
EIF4B, EIF4E2, EIF4EBP1, EIF4EBP3, ELAC1, ELANE, ELMO1, ELP2, EMC9, EME1, EMILIN2, ENC1, ENOSF1, EPB41L3, EPDR1, EPG5, ERCC5, ERG, ERGIC3, ERLIN1, ERO1A, ETHE1, ETV6, EWSR1, EXO5,
EXOC7, EXOSC2, F8A2, F8A3, FA2H, FABP5, FADS2, FAM107B, FAM161A, FAM168A, FAM171B, FAM32A, FBLL1, FBN2, FBP1, FBXO16, FBXO33, FBXO41, FCAR, FCGR1A, FCN1, FCRL1, FES, FGFR1, FGR,
FIBP, FLT3, FLT4, FNBP1, FOCAD, FOSL2, FRY, FUT4, FXYD2, FXYD6-FXYD2, FYRD1, GADD45B, GALNT1, GALNT14, GALNT3, GALNTL6, GALT, GAS1, GAS7, GBA1, GBP2, GCA, GCLC, GCNT1, GDAP1,
GDE1, GFI1, GID8, GLG1, GLIS3, GLRB, GLS2, GMFG, GMPR2, GNA15, GNAI2, GNB1, GNG2, GNGT2, GNPDA1, GOLGA8O, GOLM1, GPATCH2, GPR107, GPR160, GPR35, GPR85, GPX1, GRAMD1B, GRID1,
GSPT2, GUCA1B, H3C7, HAAO, HADH, HCAR2, HCK, HCLS1, HECA, HELLS, HENMT1, HERC6, HERPUD1, HEXA, HIF1AN, HINFP, HIVEP2, HLA-C, HMGB1, HMGN3, HOXA1, HOXA10, HOXA11, HOXA13, HOXA5,
HOXA7, HOXA9, HOXD10, HOXD11, HOXD13, HOXD3, HOXD4, HS1BP3, HS6ST1, HSPA5, HUNK, HVCN1, IFI16, IFI27L2, IFIH1, IFT122, IFT46, IFT57, IGBP1, IGF1R, IGSF10, IKBKE, IKZF2, IL10RB, IL16,
IL17RA, IL18, IL2RG, IL6R, IMPACT, INPP5A, INPP5D, INTS4, IPO5, IQCB1, IRAG2, IRAK3, IRF2BP2, ITFG2, ITGA4, ITGA5, ITGAL, ITLN1, ITM2B, ITM2C, ITPKB, JAG1, KANK1, KARS1, KATNAL2,
KCNJ1, KCNJ2, KCNN2, KCNQ5, KCTD12, KCTD18, KIAA0930, KLF13, KLF2, KLHL25, KLHL42, KLHL9, KLRC4-KLRK1, L3MBTL3, LACC1, LAIR1, LAMC1, LAMP1, LAPTM5, LATS2, LCP2, LDHB, LDLRAD4, LEO1, LGALS1,
LGALS12, LGALS9C, LILRA2, LIN7A, LIPN, LITAF, LMAN2L, LPAR4, LPCAT2, LPO, LPXN, LRCH1, LRIG1, LRMDA, LRPPRC, LRRC37A3, LRRC37B, LRRC8C, LRRC8D, LSP1, LYST, LYZ, M6PR, MAGED1, MALT1,
MAN2B1, MAN2B2, MANBA, MANEAL, MAP2K3, MAP3K21, MAP4K1, MAP4K2, MAPKAPK3, MARS2, MBD1, MBNL3, MBTPS1, MCEMP1, MCM6, MCTP2, MDFIC, MDH1, MDP1, MEF2A, MEF2D, MESD, METAP2, METTL17, MEX3C,
MGAT4A, MIPEP, MIS18BP1, MLKL, MMP1, MMP14, MMP2, MON1B, MOXD1, MPPE1, MPPED1, MRPL44, MRPL48, MRPL53, MRPL57, MSANTD4, MSL2, MSN, MSRA, MSRB1, MSRB3, MT1E, MT1X, MT2A, MTA3,
MTAP, MTARC2, MX2, MYADM, MYB, MYCBP2, MYEF2, MYG1, MYH15, MYO5A, NAAA, NABP2, NARS2, NBPF19, NBPF8, NCAPG, NCF4, NCK2, NCKAP1L, NDUFA10, NECTIN1, NECTIN3, NEIL3, NEK6, NEMP2,
NFAM1, NFKB1, NFKBIA, NFKBID, NHLRC1, NIBAN1, NINJ1, NIT2, NKX6-1, NLRC3, NLRC5, NME8, NMI, NOMO2, NOMO3, NOP2, NOP56, NOP58, NOTCH2, NPIPA9, NPIPB7, NPM3, NR1I2, NRN1, NRP1,
NRROS, NTS, NUCB2, NUP50, NXF1, NXF3, NXPE3, OAF, OBI1, ODAD2, OGFRL1, OLIG1, OLIG2, OPRL1, ORAI1, OSBPL1A, OSGEP, OXER1, P2RY2, P2RY8, P4HTM, PAAF1, PACC1, PADI2, PALM2AKAP2,
PAPSS1, PARL, PARN, PARP4, PATZ1, PAX2, PCDH7, PCDH8, PCDHB11, PCDHGA5, PCDHGC3, PCID2, PCNX1, PCYOX1L, PDE4B, PDE4D, PDE9A, PDGFC, PDIA3, PDIA6, PDK3, PDLIM2, PDPR, PDXDC1, PEG3,
PFN2, PGAM4, PGM1, PHGDH, PIGT, PIK3AP1, PIP5K1A, PITPNB, PJA1, PKIG, PKM, PKN1, PLAAT5, PLAC8, PLAU, PLAUR, PLCG2, PLCL2, PLEK, PLEKHA2, PLEKHM3, PLPBP, PLPP5, PLPPR3, PLXND1,
PM20D2, PMEPA1, PNKD, PNN, PNRC1, POLD3, POLI, POLK, POLR1D, POTEF, PPFIBP2, PPM1L, PPP1CA, PPP1R27, PPP3CA, PPP4R3A, PPP5C, PPY, PRDM13, PRDM5, PRDM8, PRG2, PRKAR1A, PRKCD, PRKCE,
PRKD2, PRMT1, PRR33, PRUNE2, PSAT1, PSMC1, PSMD7, PSME1, PTGER4, PTGR3, PTMA, PTPN13, PTPN22, PTPN3, PTPN6, PTPN7, PTPN9, PTPRE, PTPRG, PTPRJ, PVR, PYGL, PYHIN1, PYROXD2, QDPR,
QTRT1, RAB20, RAB32, RAB33A, RAB37, RAB5IF, RABGAP1, RABGGTA, RABL2A, RABL2B, RAC2, RAD52, RALGAPA2, RASA3, RASGRF1, RASGRP2, RASL10B, RASSF2, RASSF3, RAVER2, RBBP8, RCE1, RELA, RELCH, RELL1,
RET, RETN, RFLNB, RFT1, RFX5, RGS18, RGS19, RHEX, RHOB, RILPL2, RIOX2, RNASE6, RNASEH2B, RNF130, RNF135, RNMT, ROCK1, RPGR, RPIA, RPL17-C18orf32, RPL21, RPN1, RRAGD, RTL5, RTN1,
RUNX3, RUVBL1, S100A4, S100A9, S100B, S100P, SACK1C, SAMD10, SAMD9, SAMD9L, SAMM50, SASH3, SATB1, SCAMP2, SCD5, SCLY, SCPEP1, SEC31B, SELENOH, SELPLG, SEMA4A, SEMA4D, SEMA6D, SEMA7A, SEPTIN2,
SEPTIN6, SERPINB10, SERPINB8, SETD7, SETDB2, SF3B3, SFXN3, SFXN4, SGO2, SGPL1, SH2D3C, SH2D4A, SH3BP2, SH3KBP1, SH3RF1, SH3RF3, SHC3, SHCBP1, SHISA3, SHKBP1, SHMT2, SIGLEC10, SIGLEC5, SIGMAR1, SIK3,
SIRPA, SLA2, SLAIN1, SLAMF8, SLC12A7, SLC15A3, SLC16A3, SLC17A9, SLC1A4, SLC22A15, SLC22A16, SLC23A1, SLC25A28, SLC27A2, SLC35F2, SLC36A4, SLC41A3, SLC43A1, SLC44A1, SLC6A6, SLC7A1, SLC7A2, SLC7A8, SLC9A7, SLC9A9,
SLCO1B1, SLCO2A1, SLCO3A1, SLCO4A1, SLFN11, SLFN13, SMARCA2, SMCO2, SMCO4, SMIM24, SMIM3, SNRPD2, SNTB1, SNX10, SNX20, SOBP, SORD, SORL1, SOX4, SPACA9, SPATA13, SPATA20, SPECC1L, SPEF2, SPEG,
SPI1, SPINT1, SPNS2, SPNS3, SPRY1, SPRY2, SQOR, SRGN, SRPRA, SRPRB, SSH1, SSR2, SSTR3, ST3GAL4, STAC3, STAP1, STAT6, STK10, STK17B, STK36, STK39, STK4, STOX2, STRADA, SUFU,
SUMF1, SUMO1, SUPT16H, SV2A, SVIL, SYCP2L, SYF2, SYK, SYNE3, SYNGR1, SYT12, TAGAP, TANGO6, TAOK3, TARBP1, TASL, TAX1BP1, TBC1D1, TBC1D2B, TBC1D3, TBC1D3E, TBC1D3G, TBC1D8, TBCB, TCFL5,
TDP1, TDRD3, TENT5A, TENT5C, TERF2, TFDP1, TFEC, TGFBR2, TGM5, TGOLN2, THYN1, TIMM13, TIMMDC1, TIMP2, TINCR, TIPE2, TLE4, TLR9, TM7SF3, TMBIM6, TMC8, TMEM109, TMEM170B, TMEM185A, TMEM243,
TMEM255B, TMEM63C, TMEM71, TMEM87A, TMT1B, TMTC4, TMX3, TNFRSF10D, TNFRSF1A, TNFSF13B, TOMM22, TOX4, TP53I11, TPI1, TPM4, TRAF3IP3, TREM1, TREML4, TRERF1, TRIM14, TRIM26, TRIO, TRIP12, TSC22D3, TSHZ1,
TSPAN3, TSPAN5, TSTD1, TTC13, TTC39C, TUBA1A, TUBGCP3, TWNK, TXLNB, TXNDC5, TXNL4A, TYMS, TYROBP, UBASH3B, UBE2C, UBE2M, UBE2Q1, UBL3, UBR7, UBTD2, UCHL1, UGT3A2, UHRF2, UNC119, UNC5C,
UNC93B1, UNG, UQCC1, USP13, USP18, UTP3, UVRAG, VAMP1, VAMP8, VAV1, VAV3, VDR, VGLL4, VIM, VLDLR, VPS39, VPS4B, VPS72, WAS, WASF3, WDFY4, WDR11, WDR17, WDR54, WDR73,
WIPF1, WNT6, WNT7B, WNT8B, XBP1, XPNPEP1, XYLT1, YEATS2, YIPF3, YTHDC1, YWHAB, ZBED3, ZBTB16, ZBTB44, ZC4H2, ZDHHC16, ZFAND3, ZFP28, ZFP90, ZHX2, ZIK1, ZIM3, ZMIZ1, ZMYM2, ZMYND12,
ZNF133, ZNF134, ZNF141, ZNF160, ZNF180, ZNF212, ZNF251, ZNF256, ZNF266, ZNF302, ZNF304, ZNF329, ZNF331, ZNF337, ZNF383, ZNF416, ZNF417, ZNF419, ZNF470, ZNF530, ZNF544, ZNF547, ZNF549, ZNF550, ZNF568,
ZNF577, ZNF586, ZNF597, ZNF605, ZNF606, ZNF671, ZNF70, ZNF709, ZNF71, ZNF736, ZNF738, ZNF75A, ZNF763, ZNF772, ZNF773, ZNF790, ZNF827, ZNF835, ZNF84, ZNF875, ZNG1A, ZPR1, ZRANB1, ZSCAN16, ZXDC

Down-regulated or lower (1465):
HBE1, SMAGP, NALF1, FBXO6, TSG101, KCNH5, TUBB2A, F2R, CEP170B, PLOD1, RNFT2, VSTM4, TTC38, HCN3, LCMT2, CPED1, SLC22A5, EMP2, NBR1, PITHD1, SPAG6, COL1A2, LDLRAD3, CHRAC1, CLIC2,
FLOT2, COLGALT2, BST2, PPP1R14A, SEMA3F, TRPS1, ZNF217, ASIC4, PRDX5, HOXC9, ARL4A, KLK1, H2BC9, ARHGAP22, SPAG9, TRIB2, EGFL8, SSBP2, EHD4, IPO11, PLAAT1, ARHGAP24, DEPDC7, AIFM2, MPP3,
TBPL1, ABHD5, UGT8, LAMB1, TAL1, VKORC1L1, IGF1, MLH1, UROD, TNNT1, DUSP13A, IPO7, ZDHHC3, GAB3, NT5C3B, CYP21A2, CDC42BPB, PDIK1L, TMEM263, FAM86B2, PLD2, MCAM, CDC42BPA, BCAR1, ARHGEF25,
NDN, ZNF35, OSBPL9, VIRMA, ZHX1, PRPF40A, SOX5, PRKAR2B, GCAT, ST6GALNAC6, HSD3B7, ZCCHC9, HOXB6, LAMA5, CTR9, SMIM29, PKDCC, CELF1, NOSTRIN, ZNF322, ROBO2, MANSC1, GOLGA6L9, NMT2, PAIP1,
METTL15, NSUN4, TSR1, FCHO2, XAGE1A, HRC, FZD4, KBTBD4, MOCOS, AK1, TRPM4, EGFL7, POLR3G, CMPK1, ZNF501, FSAF1, DOK7, NDFIP1, NIBAN2, MOCS1, GATAD1, CLCC1, H2BC17, MAN1A1, AHSA1,
RANBP9, CDR2L, KLRF1, MYO1D, HMGCR, HSPB3, INSIG1, TUSC3, ALAS2, ESPN, MAP3K4, SSX2B, AMMECR1, FAF1, PNMA8A, HBS1L, ATP6V0A1, TTLL3, P2RY1, LPIN3, TRPV2, ARSK, IMMP2L, SAMD4A, LTBP1,
PLTP, FAM24B, EZH2, SWI5, TTR, SLC35A4, BEND2, TBX18, SPECC1, TMEM74B, OR10Z1, ELOVL6, APLP1, UNC13D, VWDE, FBH1, JAG2, GAREM2, CPNE3, MBNL2, KCNJ8, FMR1NB, ZFP69, GLDN, MDK,
TLCD1, LDLR, RHBDF1, MYO6, CCL26, ST6GALNAC1, SRPK3, SMIM1, SRPX2, AGFG2, SNTA1, MTPN, SMOC2, MYRF, PHF20L1, ADD2, ZNF398, HPGD, TBC1D3I, TICAM1, TRIT1, IGF2BP2, COCH, AKR1C2, EOGT,
SERPINB6, ISOC1, TTC7B, ZMYND8, SLC13A3, ELL2, CRY1, TNPO3, NUP214, SLC66A1, GPR158, CR1L, ZNF711, PDCL2, PDE4DIP, SEC14L6, NFIA, STX2, BEND7, SLC4A2, ASH2L, HOXB5, ACOT9, DDX53, RIPK1,
KCNJ4, CCDC74A, CCDC34, ANKRD37, ATG9A, ATG10, EPHX2, LRRCC1, LONP1, SLC7A8, LZTS3, VASN, COPB1, CRPPA, XK, RAD50, VPS37C, PRTFDC1, ANO10, PTP4A3, SPTLC2, BEX4, ERMAP, STAM, ZNF358,
NTRK1, OSBPL6, DDB1, LYN, SLC4A1, SEPTIN8, RAD17, SLC30A10, OR51B5, WNT3, TSPAN17, STIM1, PPIP5K2, CLCN3, KCTD7, AQP10, SQLE, ITM2A, PLEKHH3, ANXA2, DLK1, ENDOD1, ALDH1A2, DAPK1, MPZL1,
LRRC56, BCL6B, OSR2, ZIC5, PCGF5, CT45A8, GATA5, ABHD14B, AGAP3, LTV1, HOXC8, RAB11FIP4, FAM178B, RPS6KC1, NUDT16, TNNI3, YWHAZ, ERN1, POGLUT2, H2BC15, NDRG2, CISH, HSPB1, CETN3, CTSZ,
ECHDC2, RABGAP1L, PKLR, H1-2, FOXO4, EMP3, IFITM3, GAGE12J, RHBDL3, TPM1, LUC7L2, CBFA2T2, TCF15, C6orf89, TJP1, FBXO9, MAGEA3, FNBP4, TFDP2, BCL2L1, SORT1, DENND5A, PCSK1N, ADAMTS3, PIP4K2C,
FLNC, WASL, GRAP2, PCBD1, TRAF6, MICAL2, HSPB2, PCDHA4, LOC102724560, OSBPL3, DMTN, DNMT3B, TP53TG3F, CSDE1, SPATC1, SHOX2, CELSR2, CKAP5, C1orf226, HSDL2, CKB, SNX2, MPC2, SYBU, ACSBG1,
PRKAB1, MAP3K8, FOXO3B, SERTAD1, EPHB6, PHF19, VPS13B, SLC25A23, GINS2, ABCA7, VPS52, SOD3, SH3BP5, OXSR1, NES, P2RX6, NFE2, ZBTB9, CYB561A3, DMBX1, GPD2, SUSD6, OR52A5, PPP1R14C, RNF182,
ACADS, ERICH2, SLC30A5, ATP6V1C1, TMEM63B, PYCR1, CTCFL, BTNL9, TPTE, CYP2R1, NECTIN2, GPBP1L1, RIOX1, EVC, SP5, SYNGR2, TUBA3C, GABRQ, NBAS, USP32, DHX32, PTPRH, GYPE, ARHGAP39, SEC22C,
PROC, SIRT2, SLC44A4, FYN, RMDN1, CRK, GALNT11, SLC25A17, YOD1, DDHD2, NUDT12, RNF141, DYNC2I1, RBM41, VCX3B, NLRP1, GFI1B, HBG1, PAGE1, FBXO10, FOXD3, MTMR1, PEAR1, SLC40A1, HIP1R,
NUP205, CCDC8, SERPINH1, CTNNA1, FAM124B, SLC2A1, ITGB5, PDLIM4, MINDY3, RPP25, ZNF518B, SLC39A4, SERPINB1, CNN1, EFNA3, LYSMD3, ERAP1, ERGIC1, SERPINI1, SRPK1, QNG1, ELP6, RRP8, TNFRSF8, KIF1B,
KCNH4, SPIN3, MICA, RRM1, TMEM231, TASOR2, UBL4A, DMWD, HOXC12, HOXB2, DCTN2, UBR3, AGL, MUC3B, SNCG, ADAM9, C8orf33, APOBEC3C, SPON1, TAF7, APOBEC3D, SCIN, UTP25, DDR2, TSPAN14,
NT5DC2, OR8G3, LAPTM4B, UAP1, EXOC2, CITED2, CPNE7, NBPF4, HIGD1A, RNF14, CYB5R1, CFAP20DC, HSPA9, ADGRV1, BET1L, FTH1, RORA, GARRE1, AP2B1, TMEM150A, HEPACAM2, MSH3, MYLIP, LIMS1, SACK1A,
TRAM2, PBX2, CCDC71L, SLC6A9, NCAPG2, ALDH1L2, ZNF57, LRRC41, TRIP10, RAB31, CDYL, NRARP, TMEM116, MAGEA1, SPARC, WDTC1, UTP15, LDHD, SOX18, TCAIM, TEAD4, KCNJ11, SYNGR3, ZNF514, SLC25A4,
FOXL2, REDIC1, PRKCB, CRTAP, UBXN2A, B4GALNT4, TMEM140, PRXL2B, NEDD4L, DMD, CLASP2, LRFN1, MOV10, SELENOW, SVEP1, EIF2B3, GOLGA4, H2AC25, SNAP29, CALB1, CFAP95, HDAC11, ETV1, PROS1, SLC25A37,
CYP51A1, FOXA2, HSPG2, PLIN2, GP1BB, EPOR, COMMD3-BMI1, DUSP16, PDCD2, SGMS1, PHLDA2, GAB2, MAGEB1, CIZ1, FLOT1, PURA, PPP2CA, NEBL, TEC, KLHDC10, PARP12, OR8G5, KLF1, P4HA2, ICAM1,
PSTPIP2, HSD17B8, CASS4, MUC15, TLE2, AQP3, NEK2, PRR5, LCAT, DHRS3, H2BC5, PDCD6IP, IFI30, CYB5R2, KDELR3, TRIM63, SHTN1, CT47A12, BAG3, RNF207, SLC25A15, PLAGL1, PSEN2, PCSK9, TLCD4,
DDX1, MFGE8, STAU1, HIPK2, RELN, CDCP1, NAP1L5, CEP43, KLF11, SLC44A2, RYR1, DUSP9, MAP4, CT55, CAVIN2, AGPAT4, THUMPD3, HIP1, PCGF2, PRXL2C, ID1, CHCHD3, CPQ, GMPR, ATP7A,
PCSK6, GPRIN1, CDKN1C, CREG1, CSMD1, ZNF696, RIMKLB, BLACAT1, TBC1D7, MOB1B, ZNF778, ARIH2, APIP, TRAFD1, HBA1, COL25A1, STARD9, NANOS3, PRAME, MAGEB16, TMEM9, SSX1, SOFU1, CYB561, PTMS,
ABCB9, CENPH, SOX8, PPOX, ASAH2, SLC30A3, CMBL, EZH1, OR51I1, SLC41A1, RAB11FIP5, SYT5, RNF157, SMIM15, TMEM98, ZDHHC14, ZNF280B, ZNF239, BAMBI, FBXO45, POTEI, IGSF1, DYNC1I2, TC2N, PDE8A,
IL15RA, AGK, RHOXF2B, RHOH, NEFH, PTGER3, KIAA1143, BLTP3A, TFPI, ARHGEF12, AFF4, ZIC2, IL40, ITGB1, CT45A10, SH2D3A, ATP7B, H2BC11, PSMD5, FECH, SLC9A2, KASH5, STON2, DHFR, KIF20A,
MRPL40, WNT5B, GTF2H1, CCDC92, SLC10A4, GAMT, CUL1, PPT2, UBP1, STK38, OSBP2, TTC27, EPB42, BRD8, ACTMAP, PLPPR2, SLF1, DUSP21, CMPK2, FZD9, MXD1, TWSG1, DONSON, ISYNA1, ABCC5,
ZNF621, KLHL18, LINGO1, C3orf52, SOCS2, PPM1F, BLVRB, ITPKA, SLC25A42, KRABD1, ABRAXAS1, KEL, ZBTB38, MUC1, B4GALNT1, CAVIN1, SIPA1L1, SLC17A7, NCKAP1, PGR, SSX3, OR2B6, TUBAL3, CPEB1, GADD45A,
ZNF69, PIP4K2A, DYRK3, CHST2, NUP98, TYRO3, CD2AP, ACVR1, ECI2, H2BC12, KDM7A, ABCB6, OSBP, SLC25A21, UFD1, TRIM58, SEPTIN11, STX3, CASKIN1, ANKS6, LPIN1, MARCHF3, CCDC116, WSB2, ZDHHC9,
TPST2, CTAG2, PPP3CC, SMAP2, SERF1A, TPD52L1, RHOC, NUDT4, FGFR3, PAGE5, LTBP4, TGM2, BTG2, LNX1, TMOD1, PLBD1, HBG2, BPGM, CRLF3, GDF15, ZNF195, SLC2A8, SLC2A3, MYH10, ATP8B2,
ARHGAP12, TRIM44, RPL9, TUBB6, FANCE, PLA2G12A, TCF7L2, GRINA, LEPROT, VSIG10L, ENTPD3, SYNJ2, TRIM47, MAGEA2B, SETD2, ADAMTSL4, HMBS, RTL8A, RIPOR3, TUBB2B, KIAA0513, SHFL, GPRC5B, CD36, ASTN1,
SLC22A23, SKIC3, CSPG5, CCDC27, ZFYVE16, TAC4, SELENBP1, C16orf95, HHEX, RHOXF2, PTP4A2, RHEB, RAB27B, SH2D2A, REEP6, ST6GALNAC4, L3MBTL1, DVL3, STARD8, TM4SF19, EIF3M, RCOR2, SSX2, MBOAT2, MEAK7,
FCHSD1, SMARCC1, MEF2C, PRICKLE1, TUBB3, MAPDA, ACTR3B, PHOSPHO2, BCOR, SUOX, PTPN18, ZNF43, TEAD2, MOB3C, HIC2, ZNF888, LDB2, CTNNB1, SLC46A1, VANGL2, TMPRSS11F, ZBTB42, PRKCQ, NT5DC4, GAS2L3,
TCAF1, SERPINB9, DCHS2, KIF3C, ZNF440, ABO, TMEM247, KCTD20, ZNF77, C5orf24, ECHDC3, PLOD3, NOL4L, STK31, PER3, PFKFB2, HOMER1, BCAR3, DMPK, MARCHF6, DDAH2, MAGEC2, IQSEC2, POTEM, GNA11,
PPARD, KIF2A, HEMGN, NIPA1, ABCF2-H2BK1, ADGRL1, OTUD7B, NBPF1, HTATIP2, SH3BGRL, DNAJC6, RAB13, USP47, AFDN, OR2W3, TEX15, CPXM1, SACK1H, MTERF2, ALDOC, CLCN6, ENTPD5, KRABD3, SENP2, PCSK4,
EREG, TBL1X, RHOBTB1, MYO1E, CDK5R1, KLF3, CNOT10, FNIP1, BATF2, SCAND3, WIPF3, RTKN, JAK2, GPBP1, RIMS3, EXTL1, MICALL2, KLHL22, RTL10, ANGPT1, TXNIP, SMARCA1, NHSL3, LGR4, KCNC3,
CDC45, SPIRE1, ZDHHC8, HOXB9, PCDHGA3, STXBP1, PLEKHG2, BAIAP2L1, NUMBL, SOX6, EPM2AIP1, SPTB, ACTR3C, PPP2R2C, LRRC8E, RBFOX2, TSPAN13, MLXIPL, DLX2, CTPS2, TANGO2, WDR45, MECOM, TBX15, SCG3,
WHRN, LHX6, MEIOB, NAV2, PRPF38B, DAAM1, BNIP3L, FNBP1L, SALL2, CD59, GYPC, IQSEC1, RHOBTB3, PTPRR, ARL15, CAPN2, KLHL23, RNF138, ZMYM4, ADSS1, CDC14A, ZNF442, CTSF, COPG2, STX7,
HMGA1, CDC25A, LRCH2, XPR1, METRN, HSP90AB1, IFITM1, ZNF558, GSTK1, GNL3, ZNF260, GLB1L2, SLIT2, COL6A5, NAPRT, CCNB1, GGT7, RDH10, LMO2, SLC44A5, ABCA3, ZFPM2, CHML, MSX1, FANCF,
MAP1LC3B, NUDCD1, CT47A1, WDR36, SRD5A1, H4C15, RAG1, TUBB, MAPRE3, MNX1, LRRFIP2, PIM2, SNX9, USP48, BCL2L2, ZNF473, TCEAL9, TMEM64, DUS4L-BCAP29, HEXB, SPDYC, DSG2, TMC7, SYT3, SIX5,
MSL3, CCDC192, PFKFB4, SLC9A7, CAV2, KIF20B, STXBP5, CFAP251, MTHFD2L, TRIM24, CFHR4, CDC42SE1, GTF2IRD1, HSPA1B, VAMP4, UBAC1, RHPN1, GULP1, PLEKHA5, SGTB, ZNF572, PRSS2, EPAS1, PAQR9, PXDN,
REPIN1, TRDN, EN2, RFESD, SEC24A, CASP6, PPP2R5C, TSPYL6, MAGEC1, DCAF6, STRIP2, DEPDC1B, ZNF93, WNK4, CSAG2, PTGFRN, DIMT1, TOP1MT, MAGEF1, MTHFR, STAT5A, RTL8C, ARPC1A, PITRM1, ICAM5,
CD276, CADM2, LRG1, ZNF600, H2BC4, OR52D1, MTURN, DDR1, CARM1, EXO1, KLF15, CARD6, GAPVD1, KLHDC8B, BMP2K, KRT8, CD163L1, CTSH, ASAH2B, MUSK, FOXA3, ITPRIPL1, ERC2, CSAG1, EIF2S1,
EPB41, PLCL1, RAB11FIP1, MAPK8IP1, YES1, DSCC1, PRSS21, PLCG1, GABRG3, KIF16B, WEE1, FXR2, NBPF6, EPB41L5, CCNY, POTEB3, USP27X, ARHGAP21, GIPC1, EEIG2, TMEM41A, NAMPT, RAD21, PAEP, VCL,
FAM241B, SP6, EN1, PCOLCE, SLC12A4, NQO2, RSAD2, KCNK1, ST8SIA6, EPS15, PLXNA1, HOXB7, RGS10, PCDH1, PDLIM5, SLC6A8, PXMP2, ACSS2, MOGAT3, WDR44, RAI14, DHDH, PHETA1, MBLAC2, H3C7,
EEF1A2, HSPA1A, HBZ, STAT5B, SPA17, TNXB, SHB, TMEM191C, SUSD1, RNF5, ANK1, PLEKHA8, DHX29, TMEM164, DNAAF3, MKRN1, GALE, FAXDC2, THEMIS2, PLEKHF2, BCL2L13, TMEM41B, CRAT, NFIX, HSPA4,
PIGU, SEPTIN5, B3GALT1, CTTN, CHD1, AGRN, DNAJB6, ZNF215, RASGEF1A, UBE3C, SAMSN1, C19orf84, CSRNP1, MYLK3, PLXNA3, C6orf120, SLC30A8, MLLT11, NCAM2, ABCB8, SNCA, MRS2, RILPL1, CNKSR3, CYSTM1,
KREMEN1, CLSTN3, GPR75, LRRC61, SSX2IP, FAM89A, MACO1, DSC3, FAM117A, KAT2B, H2AC11, ZFP69B, ONECUT2, AHSP, STEAP1B, CA1, BIVM, DNAJB1, TGFBR3, ACO1, GBX2, RFPL4B, ZNF595, GDA, CORO1C,
PGAP4, PABPC4, LONRF2, SCN9A, SLC27A6, SLC37A3, LRRC42, TCAF2, IQGAP3, PTPRS, AGPAT1, SPTA1, GYPB, TWF1, RAP1GAP, FKBP1B, KRT10, PPFIA3, RHAG, PLD3, OTUD6B, UNC13B, MFSD2B, DHRS11, TNFRSF1B,
MAGEA2, MAGEA12, LARGE2, CASP9, GAGE13, MASTL, KIF13A, IMMP1L, ANK3, HTR1F, HEPH, TMEM14C, LSR, PRR36, MIMS2, NCOA1, XYLB, RNASE1, OAT, DLC1, VAMP3, PICALM, PDLIM1, MEX3A, FAM20B,
ZBTB22, MAGEA6, CEP57L1, PJA2, ZNF280A, USP6NL, C10orf71, PHF13, ZYG11A, RNF217, CERT1, GART, KIF1C, KRT18, HOXB3, DCAF4L2, RAB33B, TFR2, GAGE1, KCTD11, RAB27A, SMUG1, CSAG3, E2F3, GALNT10,
LEF1, EPCAM, SLC25A38, EVC2, KCNH2, BMX, MAGEA9B, VTI1B, MIER2, SPMAP2L, AKR1C1, PPIL2, IQANK1, P3H3, ZNF589, PLCD1, NCAPG, FZD5, DEUP1, DNAJB4, TMBIM1, CRYZ, SLC18B1, SPHK1, ZAR1,
FUCA2, ADGRB3, HOXB8, DES, ALDH2, TRIM3, TBC1D3D, XRCC2, PITPNM2, RBM12B, COL18A1, ZNF275, GALP, PABPC1, SOHLH1, TRAF4, GALNT12, GABRE, ZKSCAN2, DNAJC9, DYNC1LI1, FHL2, SYT10, OPLAH, CDC42EP1,
KAZN, HOXB4, PIMREG, ANO9, VCX3A, MINPP1, MAPK1, PRDX2, ZFP36L1, EPRS1, NNMT, SBDS, KIAA1191, FHIP1B, ETF1, MTREX, NMU, ACSM3, BEX2, PTK2, SEMA4B, SDC3, GALM, XKR3, KBTBD7,
C8orf88, OR51B4, MOB3B, USP15, CYTH3, ZNF197, DLGAP4, PRELID2, MARCHF8, APOBEC3B, NUB1, ZNF385A, MYL4, EPHB4, UGCG, CFH, ABCF2, TEAD3, CCDC169-SOHLH2, MMP15, CARD10, SAGE1, ICAM4, TMEM86A, PKP3,
IGSF3, FOXG1, PEMT, LYRM7, H2AC6, STAT3, NAP1L4, SPTBN2, CCDC28B, CRKL, PHTF2, NRM, MOSPD3, ARTN, SOSTDC1, HAND2, GSTT1, CTSL, HSPA6, TMT1A, SP8, ZNF608, MYO18B, RNF144A, RRAGC,
GAS2L1, TSKS, MARCKSL1, KANK2, PGGHG, GTF2H2, BAIAP2, ALDH4A1, ARVCF, MYEOV, MTCL2, CARD18, SHROOM1, FGF13, ELP4

Set: GSE201309 1 V 0 MATRINE HUMAN
Study: GSE201309
